BRD-A60414806_-666_HEPG2_6.0_h_10.0_um
Homo sapiens, Harmonizome dataset LINCS L1000 CMAP Signatures of Differentially Expressed Genes for Small Molecules

Set type: small molecule perturbation
Association: gene-small molecule associations by differential expression of gene following small molecule perturbation
Measurement: gene expression by L1000 assay

Increased expression (68):
GABPB1, SOX4, CORO1C, SIK1, UGCG, FLNB, CD55, AREG, 1060P11.3, DUSP1, FOSL1, CEACAM6, NR4A3, LAPTM4B, JUND, TSC22D2, STOM, IL18, BAX, TUBA1A, TPD52, SERPINB5, SFTPB, GPRC5A, THBS1,
HOPX, PHLDA2, MAP1B, LDLR, ZNF586, BHLHE40, EREG, CSRP1, MAST2, DUSP3, EGR3, TNFRSF12A, ACTN1, F2RL1, MAFF, ZYX, PMEPA1, TGFBR2, GADD45B, MARCKSL1, SERPINE1, TM4SF1, AMDHD2, TSEN2, HMGCS1,
ATF3, UPP1, CHIC2, DUSP5, TPM4, NNMT, SFN, GLS, RHOB, CCN1, CD24, JPT1, CADM1, CCN2, ADRB2, SMAD3, ANXA3, SELENOP

Decreased expression (56):
- TCFL5 (transcription factor like 5)
- CRYL1 (crystallin lambda 1)
- STC1 (stanniocalcin 1)
- MAOA (monoamine oxidase A)
- YWHAE (tyrosine 3-monooxygenase/tryptophan 5-monooxygenase activation protein epsilon)
- SPRY2 (sprouty RTK signaling antagonist 2)
- S100A8 (S100 calcium binding protein A8)
- MYB (MYB proto-oncogene, transcription factor)
- DUSP6 (dual specificity phosphatase 6)
- TSPAN12 (tetraspanin 12)
- ASS1 (argininosuccinate synthase 1)
- SPRY1 (sprouty RTK signaling antagonist 1)
- LPAR6 (lysophosphatidic acid receptor 6)
- CEBPA (CCAAT enhancer binding protein alpha)
- CD36 (CD36 molecule (CD36 blood group))
- FLT1 (fms related receptor tyrosine kinase 1)
- CD93 (CD93 molecule)
- CCDC86 (coiled-coil domain containing 86)
- CADPS2 (calcium dependent secretion activator 2)
- BAMBI (BMP and activin membrane bound inhibitor)
- PKP4 (plakophilin 4)
- LDHB (lactate dehydrogenase B)
- TRIB2 (tribbles pseudokinase 2)
- CHN2 (chimerin 2)
- CX3CR1 (C-X3-C motif chemokine receptor 1)
- KCNMA1 (potassium calcium-activated channel subfamily M alpha 1)
- BHLHE41 (basic helix-loop-helix family member e41)
- VSNL1 (visinin like 1)
- ADD3 (adducin 3)
- BLCAP (BLCAP apoptosis inducing factor)
- IFITM1 (interferon induced transmembrane protein 1)
- POSTN (periostin)
- GJA1 (gap junction protein alpha 1)
- FZD4 (frizzled class receptor 4)
- DMD (dystrophin)
- LGR5 (leucine rich repeat containing G protein-coupled receptor 5)
- BMP4 (bone morphogenetic protein 4)
- PNMA8A (PNMA family member 8A)
- HMGCS2 (3-hydroxy-3-methylglutaryl-CoA synthase 2)
- MFAP3L (microfibril associated protein 3 like)
- PAPSS2 (3'-phosphoadenosine 5'-phosphosulfate synthase 2)
- TXNIP (thioredoxin interacting protein)
- LRRC17 (leucine rich repeat containing 17)
- RGS5 (regulator of G protein signaling 5)
- SLC7A7 (solute carrier family 7 member 7)
- SCGB2A1 (secretoglobin family 2A member 1)
- VTCN1 (V-set domain containing T cell activation inhibitor 1)
- HOXC10 (homeobox C10)
- COL3A1 (collagen type III alpha 1 chain)
- RGS2 (regulator of G protein signaling 2)
- ALOX5 (arachidonate 5-lipoxygenase)
- CD14 (CD14 molecule)
- MME (membrane metalloendopeptidase)
- MYCL (MYCL proto-oncogene, bHLH transcription factor)
- SERINC5 (serine incorporator 5)
- COL1A2 (collagen type I alpha 2 chain)
